# Clotrimazole_NCI-H460

Organism: Homo sapiens
Source: Harmonizome dataset Tahoe Therapeutics Tahoe 100M Perturbation Atlas
Set type: drug perturbation
Association: gene-drug perturbation associations by differential expression of gene following drug perturbation
Measurement: gene expression by RNA-seq

Clotrimazole perturbation in NCI-H460 cell line (Tahoe Therapeutics)

Increased expression (100):
PDE4D RPS12 RPS6 MT2A TPT1 RPL37A EFNA5 RPL31 RPS8 MAML3 RPS3 RPS19 RPS17 RPL26 PITPNC1 RPL12 RPS23 VIM IMMP2L DST COL5A2 FMNL2 PRKN CDH13 RPS29
FTL SPOCK1 RPL36 RPLP2 RPL37 RPL23 RPS2 RPL36A RPS21 RPL34 RPL19 NHS PLCB1 RPL9 COL4A5 AGAP1 PTPRM RPS27 NPAS2 AUTS2 RPL35A EPB41L3 NDRG1 RPLP1 RAD51B
PRELID2 RPL27 RPS13 COL8A1 MFSD12 RPL13A AKAP12 RPS25 MAP7 WWTR1 COL4A6 SPTBN1 IGFBP3 RPL11 RPL38 MT1X NEDD4L NRG1 GPC6 ASTN2 GMDS DISP1 RPL5 RPL7A RPL14
ITPK1 NHSL1 RPS24 RPL28 RPS14 RPL32 NFE2L2 SQSTM1 INTS6 AKAP9 ZSWIM6 RPS11 DPP10 UNC5D IGF1R SMOC1 RACK1 RABGAP1L SNCA RABGEF1 RPS10 SLC44A1 RERE CUX1 SMURF1

Decreased expression (100):
- CD55 (CD55 molecule (Cromer blood group))
- FN1 (fibronectin 1)
- TM4SF1 (transmembrane 4 L six family member 1)
- NAMPT (nicotinamide phosphoribosyltransferase)
- HSP90B1 (heat shock protein 90 beta family member 1)
- ZC3HAV1 (zinc finger CCCH-type containing, antiviral 1)
- UBC (ubiquitin C)
- NUCKS1 (nuclear casein kinase and cyclin dependent kinase substrate 1)
- HSPA5 (heat shock protein family A (Hsp70) member 5)
- SEMA3A (semaphorin 3A)
- CANX (calnexin)
- SPAG9 (sperm associated antigen 9)
- TFPI2 (tissue factor pathway inhibitor 2)
- HSPD1 (heat shock protein family D (Hsp60) member 1)
- ELL2 (elongation factor for RNA polymerase II 2)
- S100A6 (S100 calcium binding protein A6)
- RBMS3 (RNA binding motif single stranded interacting protein 3)
- NCOA7 (nuclear receptor coactivator 7)
- ABL2 (ABL proto-oncogene 2, non-receptor tyrosine kinase)
- PDIA3 (protein disulfide isomerase family A member 3)
- EIF4A1 (eukaryotic translation initiation factor 4A1)
- TXNRD1 (thioredoxin reductase 1)
- PDE3A (phosphodiesterase 3A)
- LDHA (lactate dehydrogenase A)
- ATAD1 (ATPase family AAA domain containing 1)
- PABPC1 (poly(A) binding protein cytoplasmic 1)
- LIMCH1 (LIM and calponin homology domains 1)
- SMYD3 (SET and MYND domain containing 3)
- GNAS (GNAS complex locus)
- LAMC1 (laminin subunit gamma 1)
- MYOF (myoferlin)
- ABLIM1 (actin binding LIM protein 1)
- WARS1 (tryptophanyl-tRNA synthetase 1)
- RGS2 (regulator of G protein signaling 2)
- LAMA1 (laminin subunit alpha 1)
- ATP5F1B (ATP synthase F1 subunit beta)
- TFPI (tissue factor pathway inhibitor)
- ARL6IP1 (ARL6 interacting reticulophagy regulator 1)
- TOP2A (DNA topoisomerase II alpha)
- IFIH1 (interferon induced with helicase C domain 1)
- SLC16A6 (solute carrier family 16 member 6)
- PDIA4 (protein disulfide isomerase family A member 4)
- CD109 (CD109 molecule)
- LMAN1 (lectin, mannose binding 1)
- ITGB1 (integrin subunit beta 1)
- PALLD (palladin, cytoskeletal associated protein)
- PDIA6 (protein disulfide isomerase family A member 6)
- MDM2 (MDM2 proto-oncogene)
- MATR3 (matrin 3)
- PRKD3 (protein kinase D3)
- P4HB (prolyl 4-hydroxylase subunit beta)
- SLC7A11 (solute carrier family 7 member 11)
- SERBP1 (SERPINE1 mRNA binding protein 1)
- SRGN (serglycin)
- ZBTB38 (zinc finger and BTB domain containing 38)
- RTN4 (reticulon 4)
- MKI67 (marker of proliferation Ki-67)
- LAMB1 (laminin subunit beta 1)
- AGTPBP1 (ATP/GTP binding carboxypeptidase 1)
- POTEF (POTE ankyrin domain family member F)
- BZW1 (basic leucine zipper and W2 domains 1)
- SCN3A (sodium voltage-gated channel alpha subunit 3)
- CNOT2 (CCR4-NOT transcription complex subunit 2)
- BRWD3 (bromodomain and WD repeat domain containing 3)
- CALU (calumenin)
- CENPF (centromere protein F)
- GAPDH (glyceraldehyde-3-phosphate dehydrogenase)
- SAR1A (secretion associated Ras related GTPase 1A)
- XRCC5 (X-ray repair cross complementing 5)
- GNS (glucosamine (N-acetyl)-6-sulfatase)
- ERO1A (endoplasmic reticulum oxidoreductase 1 alpha)
- ASH1L (ASH1 like histone lysine methyltransferase)
- TPI1 (triosephosphate isomerase 1)
- RPLP0 (ribosomal protein lateral stalk subunit P0)
- YBX3 (Y-box binding protein 3)
- BZW2 (basic leucine zipper and W2 domains 2)
- ENO1 (enolase 1)
- PHLDB2 (pleckstrin homology like domain family B member 2)
- PRSS23 (serine protease 23)
- ADGRB3 (adhesion G protein-coupled receptor B3)
- PRDX1 (peroxiredoxin 1)
- CYP1B1 (cytochrome P450 family 1 subfamily B member 1)
- CRIM1 (cysteine rich transmembrane BMP regulator 1)
- IL6 (interleukin 6)
- TENT5A (terminal nucleotidyltransferase 5A)
- MORF4L2 (mortality factor 4 like 2)
- LOC112694756 (uncharaterized LOC112694756)
- TAF1D (TATA-box binding protein associated factor, RNA polymerase I subunit D)
- NUP58 (nucleoporin 58)
- TNFAIP3 (TNF alpha induced protein 3)
- PHLDA1 (pleckstrin homology like domain family A member 1)
- PTGR1 (prostaglandin reductase 1)
- PCBP2 (poly(rC) binding protein 2)
- ATP13A3 (ATPase 13A3)
- BIRC6 (baculoviral IAP repeat containing 6)
- AP2B1 (adaptor related protein complex 2 subunit beta 1)
- USP3 (ubiquitin specific peptidase 3)
- KPNB1 (karyopherin subunit beta 1)
- FNDC3A (fibronectin type III domain containing 3A)
- JMJD1C (jumonji domain containing 1C)
